Organism: Homo sapiens
Source: Harmonizome dataset LINCS L1000 CMAP Signatures of Differentially Expressed Genes for Small Molecules
Set type: small molecule perturbation
Association: gene-small molecule associations by differential expression of gene following small molecule perturbation
Measurement: gene expression by L1000 assay

Increased expression (28):
- AEBP1 (AE binding protein 1)
- CADM1 (cell adhesion molecule 1)
- GPNMB (glycoprotein nmb)
- YTHDF1 (YTH N6-methyladenosine RNA binding protein F1)
- SERPINB2 (serpin family B member 2)
- LUM (lumican)
- EPHA3 (EPH receptor A3)
- PLAU (plasminogen activator, urokinase)
- LRRC15 (leucine rich repeat containing 15)
- FGFR1 (fibroblast growth factor receptor 1)
- EZR (ezrin)
- UCHL1 (ubiquitin C-terminal hydrolase L1)
- BCHE (butyrylcholinesterase)
- PLEKHF2 (pleckstrin homology and FYVE domain containing 2)
- MSMB (microseminoprotein beta)
- TIMP3 (TIMP metallopeptidase inhibitor 3)
- CPB1 (carboxypeptidase B1)
- TACSTD2 (tumor associated calcium signal transducer 2)
- CDC42 (cell division cycle 42)
- DIDO1 (death inducer-obliterator 1)
- NAT1 (N-acetyltransferase 1)
- EMP1 (epithelial membrane protein 1)
- EFEMP1 (EGF-like fibulin extracellular matrix protein 1)
- EFHD1 (EF-hand domain family member D1)
- PCK1 (phosphoenolpyruvate carboxykinase 1)
- GSTA1 (glutathione S-transferase alpha 1)
- USP1 (ubiquitin specific peptidase 1)
- CCN3 (cellular communication network factor 3)

Decreased expression (38):
PTEN, ACSL5, MBNL2, HMMR, UPF3A, CTSE, C2CD5, TPST2, JADE2, GSAP, CAPRIN2, LOC100272216, YBX3, CCND2, CDC25B, GOLGA8A, SERPINB1, TBC1D31, SCNN1A, CCNB1, DST, MYBPC1, EGFR, TCERG1, PKP2,
UBE2E3, SEL1L3, CCNF, TSPAN8, 1060P11.3, UBE3C, S100P, SLC1A1, PPARG, CEMIP2, PBX3, SPG11, TOX3

Set: BRD-K54687541_3-isobutyl-6-{4-[3-(trifluoromethyl)phenyl]piperazin-1-yl}pyrimidine-2,4(1H,3H)-dione_HT29_6.0_h_10.0_um
